Set: FZD2 knockdown 96h PC3
Species: Homo sapiens
Database: Enrichr library L1000 Kinase and GPCR Perturbations
Set type: genes differentially expressed after knockdown, knockout, mutation or overexpression of the named gene
Resource: https://clue.io/

Up-regulated or higher (300):
ABCC6, ABCC9, ABRAXAS2, ABT1, ACOT11, ACR, ACSM1, ACSS3, ACVR1B, ADAM29, AGRP, AHR, AIRE, APOL5, ASS1, ATP5MG, BICRA, BIN3, BMP10, BTBD18, C22orf31, CACNG2, CACNG5, CADM4, CADPS2,
CAPN9, CBX3, CBX8, CCDC177, CCDC28A, CCDC69, CCDC70, CD209, CD28, CD63, CD84, CDKL5, CDX4, CERS6, CETN1, CHN2, CHPT1, CLCN7, CLEC4M, CNBP, CNOT8, COL4A1, COX4I1, CPLANE2, CRHR2,
CROT, CRYBB1, CSNK2A2, CYLC2, CYP2A7, DAO, DCAF4, DDR1-DT, DENND2D, DENND6B, DGKQ, DHRS1, DIO3, DIPK2B, DKFZP434A062, DLG2, DNAAF8, DOCK9, DSC1, DUSP21, DYM, E2F2, EDA, EDN2, ENOX2,
EPB41L4A-DT, EPB41L5, EPCIP, FAM163A, FAM215A, FBXO28, FCER2, FGF20, FOLR2, FOS, FOXA1, FOXC1, FRMD1, FRMD4A, FSHB, FTCD, FXR1, GBX1, GHRHR, GID8, GJC2, GNB5, GNG13, GOSR1, GPATCH2,
GPR12, GPR22, GPR32, GPRC5C, GPRC5D, GRIA3, GRID2, GRM1, GRPEL1, GSTCD, GTF2A1, GUCY2D, H1-1, H2AP, H2BC15, HAND2, HAPLN2, HDAC11, HDLBP, HECW1, HES1, HMGXB4, HOXD11, HOXD3, HTR1A,
IGFBP3, IGFBP7, IGHA1, IL12RB2, ILRUN, INPPL1, ITIH4, KCNE1, KCNJ6, KCNQ1, KCTD14, KDM7A, KIAA0087, KIAA0509, KIF17, KLHL27, KRT36, KRTAP2-4, KRTAP5-8, LOC100131532, LOC100507424, LOC145678, LOC284244, LPAL2, LRP2BP,
LRRC40, LYZL6, MAP1LC3C, MAP2K1, MAP2K5, MAP3K13, MAST2, MBNL3, MCCC1, MEGF6, MGAT4A, MMP1, MOB4, MOGAT2, MOSPD1, MPI, MPP2, MRPS33, MSMO1, MYO10, MYO15A, MYO15B, MYO16, N4BP2L2-IT2, NAA15,
NDOR1, NEU3, NGB, NIPAL2, NOS1, NR2E1, NXPH3, NXPH4, NYX, OCA2, ODF1, OLFML1, OPN1SW, OPRM1, OR11A1, OR52A1, OR7E156P, OSTF1, OTUD3, OXR1, PCDHB1, PCDHGA10, PDHA2, PDPK1, PDPR,
PGS1, PHGDH, PHLDA3, PIGV, PITPNM1, PLA2G10, PLA2G4C, PMFBP1, PPIAL4A, PPIEL, PPIL2, PPM1F, PPP1R2C, PRAMEF10, PRKCE, PRR14L, PSG11, PSG7, PSMB1, PTDSS2, PTEN, PTPA, RAB36, RAB40AL, RAB40C,
RAD51B, RANBP10, RANBP9, RARG, RBM26, RDH5, REM1, RLBP1, RMC1, RMI1, RNF138, RNF8, RPL30, RPS14, RSL24D1, SAG, SAMD4B, SAP30L-AS1, SDHB, SHMT1, SIGLEC9, SLC1A2, SLC20A2, SLC22A11, SLC24A2,
SLC35A1, SLC39A1, SLC6A11, SLC6A2, SLC9A2, SLC9A3, SNX16, SPARC, SRPX2, SSBP1, SSX3, ST14, ST8SIA2, STK25, SYNGR4, TACR1, TAPT1, TBC1D2B, TBXAS1, TEX28, THBS3, TIAM2, TIMM17A, TJP3, TLX3,
TMSB4Y, TMT1A, TNPO3, TRAPPC9, TRMT9B, TSGA10, TTTY2, UBR2, UBXN2B, UCP1, UFSP2, VAV3, VPS13C, VPS13D, WNT3, XKR8, ZC3H11A, ZFHX2, ZNF287, ZNF3, ZNF385D, ZNF440, ZNF76, ZNF764, ZNF771

Down-regulated or lower (300):
ABCB9 ABCC4 ACTR5 ADAM18 ADRB1 AFF3 AGFG2 AGO3 AGRN AGTPBP1 AKR1B1 ALDH3B2 ANAPC13 AOC4P AP3B1 APPL2 AQR ARID3A ARPP19 ASMT ATP2C1 ATP5MC2 BCL2 BIRC7 BMP3
BRIP1 BTK BUB1 CALY CAMTA2 CBL CCDC134 CCDC181 CCL17 CCNA1 CD180 CDC20 CDC27 CDKL1 CENPO CFB CHM CHMP4A CHRNE CIC CILK1 CLDN14 CNKSR2 CNN2 COG2
COL9A2 CORO1B CRNKL1 CRYBB2 CSNK1G3 CTCF CTSD CYP2A7P1 DAD1 DCAF17 DCLRE1B DDC DICER1 DKK3 DMC1 DPF1 DSCC1 DSTNP2 DZIP3 EDEM3 EEF1E1 EEF2KMT EIF2B4 EMC1 EPB41L2
EPHX3 EXOG EYA3 EZH2 F5 FGF23 FGF5 FOXN1 G3BP2 GABRA3 GABRG3 GAPDHS GBX2 GDNF GFER GLI2 GLRA1 GNAI2 GNL3 GNRH2 GOLGB1 GRM5 GRM7 GSTM2 GYPE
GYS1 H2AJ H2AZ2 H2BC13 H3C1 HERC1 HMGN2 HNRNPH3 HSPA5 HSPA8 HTN1 HTR3B HTR7P1 IFNG IGHG1 IL12A IL36G IL4 ILK INSR INTS7 IRAK3 ITGAE ITGB1 ITGB5
JAK3 JMJD7 JPH2 JPH3 KCNA4 KCNJ14 KCNQ2 KCNV1 KHNYN KIAA0040 KIF4A KIR2DS1 KLHL1 KMT2D KPNB1 LBX1 LINC00260 LMAN1L LNPEP LOC100287483 LOC100287590 LOC100294145 LOC100507630 LRFN3 LYPD1
MAPKAPK5 METTL13 MICU1 MLL4 MON2 MPC2 MPZL1 MRPL39 MRPS18C MRPS31 MTNR1B MYCN MYOZ1 MYRF MYT1 NABP1 NBR1 NCAPD3 NCBP1 NEUROG2 NIN NKX3-1 NOP14-AS1 NOS1AP NPEPL1
NPHP1 NRIP3 NRTN NUCB2 OAZ3 OSTM1 P3H2 PAK1IP1 PARK7 PBOV1 PCDHA5 PCDHA6 PCDHB8 PCDHGA11 PCDHGA3 PDCD11 PDLIM7 PDZRN4 PFKFB2 PIDD1 PIEZO1 PMS2P1 POGLUT1 POMT2 PPM1B
PPP1CB PPP4R4 PRKAA2 PRKN PRO2012 PRRG2 PSD PSMC1 PSPH PTPN1 PTPN11 PUM2 RAD51 RALB RANBP17 RASA1 RASA3 RCAN3 REEP2 RFX1 RHOBTB1 RIPK2 RNF31 RNF38 ROM1
RPL6 RRP9 RTN4 RWDD2A SACM1L SAFB SCN7A SEC24D SEMG2 SETD2 SETD4 SF3A1 SIM1 SKA1 SLC22A17 SLC25A42 SLC4A7 SLC66A3 SLC9A5 SLC9D1 SMG7-AS1 SMS SNTG2 SORT1 SPAG11A
SPAST SPATA31C2 SRSF5 STIL TAF1A TAF6L TAS2R7 TAS2R8 TBX5 TCP1 TDRD1 TEAD4 THAP11 TIMM9 TJP1 TKFC TM2D1 TMA16 TMA7 TMED10 TMEFF1 TMEM50A TNFSF18 TNIP2 TNP2
TRBV10-2 TRDMT1 TRGV5 TRMT1L TRMT61A TRPC7 UBE3C UBR5 UNC93A USP32 VPS54 WASF1 WDHD1 XRCC4 ZBTB6 ZBTB7C ZC4H2 ZMYM4 ZNF174 ZNF207 ZNF234 ZNF557 ZNF639 ZNF79 ZP2
